Gene list: BRD-K45842176_-666_MCF7_6.0_h_10.0_um
Species: Homo sapiens
Database: Harmonizome dataset LINCS L1000 CMAP Signatures of Differentially Expressed Genes for Small Molecules
Set type: small molecule perturbation
Association: gene-small molecule associations by differential expression of gene following small molecule perturbation
Measurement: gene expression by L1000 assay

Increased expression (39):
TNC FKBP5 RAB20 SLC1A4 CHN2 DNAJC10 DEPTOR NFIL3 PCK2 TIPARP 1060P11.3 CMAHP SLC7A11 ATF3 S100P GADD45B FRY SERPINA1 TFF3 AKR1C3 FNDC3B UCP2 INSIG1 MYC GAS1
NNMT KLF9 GMDS TSC22D3 HMOX1 SLC7A1 TF XBP1 ACSL1 ASNS NEBL AZGP1 ARHGEF2 AARS1

Decreased expression (15):
- BEX3 (brain expressed X-linked 3)
- CAST (calpastatin)
- CCL5 (C-C motif chemokine ligand 5)
- CD81 (CD81 molecule)
- COL4A5 (collagen type IV alpha 5 chain)
- DNAJA1 (DnaJ heat shock protein family (Hsp40) member A1)
- GAS6 (growth arrest specific 6)
- IGHM (immunoglobulin heavy constant mu)
- IGKV1-5 (immunoglobulin kappa variable 1-5)
- LBH (LBH regulator of Wnt signaling pathway)
- RGS4 (regulator of G protein signaling 4)
- TARP (TCR gamma alternate reading frame protein)
- TUBB4B (tubulin beta 4B class IVb)
- UCHL1 (ubiquitin C-terminal hydrolase L1)
- XCL1 (X-C motif chemokine ligand 1)
